Organism: Homo sapiens
Source: Harmonizome dataset Tahoe Therapeutics Tahoe 100M Perturbation Atlas
Set type: drug perturbation
Association: gene-drug perturbation associations by differential expression of gene following drug perturbation
Measurement: gene expression by RNA-seq

Increased expression (39):
- PDE4D (phosphodiesterase 4D)
- TEAD1 (TEA domain transcription factor 1)
- RBM39 (RNA binding motif protein 39)
- DSCAM (DS cell adhesion molecule)
- DCBLD2 (discoidin, CUB and LCCL domain containing 2)
- AKAP12 (A-kinase anchoring protein 12)
- SEMA3A (semaphorin 3A)
- PRRC2C (proline rich coiled-coil 2C)
- FNDC3B (fibronectin type III domain containing 3B)
- NPM1 (nucleophosmin 1)
- RPS8 (ribosomal protein S8)
- PDE10A (phosphodiesterase 10A)
- HMGA2 (high mobility group AT-hook 2)
- CD55 (CD55 molecule (Cromer blood group))
- NFAT5 (nuclear factor of activated T cells 5)
- NDRG1 (N-myc downstream regulated 1)
- ZFAND3 (zinc finger AN1-type containing 3)
- RORA (RAR related orphan receptor A)
- LMO7 (LIM domain 7)
- RPS16 (ribosomal protein S16)
- TPT1 (tumor protein, translationally-controlled 1)
- ENO1 (enolase 1)
- GPC6 (glypican 6)
- HSP90B1 (heat shock protein 90 beta family member 1)
- RPS23 (ribosomal protein S23)
- POTEF (POTE ankyrin domain family member F)
- TRIO (trio Rho guanine nucleotide exchange factor)
- IER3 (immediate early response 3)
- RPL17-C18orf32 (RPL17-C18orf32 readthrough)
- RPLP2 (ribosomal protein lateral stalk subunit P2)
- RPS6 (ribosomal protein S6)
- DST (dystonin)
- EGFR (epidermal growth factor receptor)
- RPL19 (ribosomal protein L19)
- ASPH (aspartate beta-hydroxylase)
- RPS27A (ribosomal protein S27a)
- RPL31 (ribosomal protein L31)
- RPLP0 (ribosomal protein lateral stalk subunit P0)
- RPLP1 (ribosomal protein lateral stalk subunit P1)

Decreased expression (37):
GAPDH PTMA HSPA5 FN1 VIM IGF2 GBE1 CADM2 SLC2A3 PEG10 ZBTB20 PABPC1 SMYD3 UBC ACTN4 PITPNC1 RPL37A PGK1 EXT1 HSP90AA1 PRKCA LDHA TMSB10 IMMP2L RTN4
ANXA2 CXCL8 GNPDA1 RPS3 CD44 EIF1 RPL23 ERO1A ROBO2 NUP58 RPS12 VCL

Gene set: DTP3_NCI-H596
DTP3 perturbation in NCI-H596 cell line (Tahoe Therapeutics)
